Organism: Homo sapiens
Source: Enrichr library LINCS L1000 Chem Pert
Set type: genes differentially expressed after treatment with a drug or compound
Resource: https://clue.io/

Up-regulated or higher (33):
AGRN, GAD2, TRIM13, MAGOHB, BEX4, ANK1, EPRS1, CDH2, CASKIN2, CIB2, TRPM3, ACKR4, PMM2, NR0B1, CCHCR1, IL15, DDB2, ADGRE5, CSPG4, RAB11FIP2, CASP6, TNFRSF21, KAZALD1, KCNK15, AKTIP,
EAF2, CD164, ARHGAP25, PGM1, GSDME, CPNE3, FAM120A, L1CAM

Down-regulated or lower (25):
C1QB, INTS9, ANKRD12, APEH, CR2, CLCA2, C1QA, CHMP3, KAT7, STUM, HNRNPA3, DSG2, MACROH2A1, CANX, TP53BP2, DNAH3, HTR5A, CCNB1, JPT2, GATA2, CHRNA4, ASIC2, EPS8L1, ITGA2B, AURKA

Gene list: CPC014 SKB 24H-s1035-10.0
